AA-10-BH32_0.1uM
Homo sapiens, Harmonizome dataset NIBR DRUG-seq U2OS MoA Box Gene Expression Profiles

Dose=0.1uM, (2S)-N-[(1S)-2-[(3aR,7aS)-7-oxo-6-(2-phenylethyl)-2,3,3a,4,5,7a-hexahydropyrrolo[2,3-c]pyridin-1-yl]-1-cyclohexyl-2-oxoethyl]-2-(methylamino)propanamide, Inhibitor of Apoptosis Proteins (IAP) Inhibitors;Apoptosis Inducers targeting XIAP (Novartis, 59788086)

Link: https://pubchem.ncbi.nlm.nih.gov/compound/59788086
Set type: drug perturbation
Association: gene-drug perturbation associations by differential expression of gene following drug perturbation
Measurement: gene expression by RNA-seq

Increased expression (22):
RPS2, FTL, MT2A, TNFRSF12A, TAGLN2, ATF4, SH3BGRL3, CSRP1, RPL29, PPP1R14B, C19orf53, AUP1, LIMK2, HSF1, B4GALT2, AURKAIP1, SERF2, EMD, RACK1, FLII, RPS19BP1, FLNC

Decreased expression (5):
MAGED1, NPC2, TPM1, WNT11, CXCL14
